Organism: Homo sapiens
Source: Harmonizome dataset LINCS L1000 CMAP Signatures of Differentially Expressed Genes for Small Molecules
Set type: small molecule perturbation
Association: gene-small molecule associations by differential expression of gene following small molecule perturbation
Measurement: gene expression by L1000 assay

Increased expression (117):
1060P11.3, ABHD3, ADM, ANKRD10, ANXA1, ARHGEF2, ASNS, ATF3, BACH1, BAG3, BTG3, CA2, CD55, CD9, CDKN1A, CEBPB, CHI3L1, CHIC2, COL6A1, COL6A2, CSGALNACT2, CXCL8, CYB5R2, DDIT3, DLC1,
DLK1, DNAJB1, DNAJB9, DUSP1, DUSP5, DUSP6, EGR1, EIF1, EIF5, ETS1, EZH2, FHL2, FN1, GABPB1, GADD45B, GEM, H1-2, HERPUD1, HES1, HMOX1, HSPA1A, HSPA2, HSPA6, HSPH1, IER2,
IL1R1, INSIG1, ISG20, JUNB, JUND, KCNK1, KDM3A, LARP6, LCP1, LDLR, MAFF, ME1, MMP1, MMP10, MT1E, MT1F, MT1G, MT1HL1, MT1M, MT1X, NFATC1, NFKBIA, NUP58, ODC1, OSER1,
OSR2, OXSR1, PDGFRA, PDLIM5, PHLDA1, PHLDA2, PLIN2, PLPP3, PMAIP1, PPP1R15A, PTX3, RELB, RGCC, RIOK3, RLF, RNASE1, S100A8, S100A9, S100P, SAT1, SDC4, SERPINB2, SERPINH1, SERTAD2, SLC7A11,
SMOX, SPAG9, SPRED2, STK26, TACSTD2, TBX3, TCL1A, TFPI, TNNT1, TRIB1, TSC22D1, TXNRD1, UGDH, XBP1, XIST, ZFP36, ZFP36L1

Decreased expression (61):
- ACP6 (acid phosphatase 6, lysophosphatidic)
- GLIPR1 (GLI pathogenesis related 1)
- PIK3CD (phosphatidylinositol-4,5-bisphosphate 3-kinase catalytic subunit delta)
- ZNF512B (zinc finger protein 512B)
- GBP1 (guanylate binding protein 1)
- CCNF (cyclin F)
- HMGCS2 (3-hydroxy-3-methylglutaryl-CoA synthase 2)
- CCND1 (cyclin D1)
- LGALS3BP (galectin 3 binding protein)
- SERPINE2 (serpin family E member 2)
- GPD1L (glycerol-3-phosphate dehydrogenase 1 like)
- FOLR1 (folate receptor alpha)
- FLT3 (fms related receptor tyrosine kinase 3)
- ICMT (isoprenylcysteine carboxyl methyltransferase)
- SLC1A1 (solute carrier family 1 member 1)
- ALCAM (activated leukocyte cell adhesion molecule)
- DDB2 (damage specific DNA binding protein 2)
- PECAM1 (platelet and endothelial cell adhesion molecule 1)
- ACTA2 (actin alpha 2, smooth muscle)
- ERAP2 (endoplasmic reticulum aminopeptidase 2)
- ARL6IP5 (ARF like GTPase 6 interacting protein 5)
- EPHA3 (EPH receptor A3)
- MXRA7 (matrix remodeling associated 7)
- CYB561 (cytochrome b561)
- KRT7 (keratin 7)
- KCNMA1 (potassium calcium-activated channel subfamily M alpha 1)
- TFAP2B (transcription factor AP-2 beta)
- CCDC85B (coiled-coil domain containing 85B)
- CAV1 (caveolin 1)
- AURKA (aurora kinase A)
- MAF (MAF bZIP transcription factor)
- TRIM14 (tripartite motif containing 14)
- DUSP3 (dual specificity phosphatase 3)
- JADE2 (jade family PHD finger 2)
- PRSS23 (serine protease 23)
- CHRDL1 (chordin like 1)
- PLAAT3 (phospholipase A and acyltransferase 3)
- CEACAM5 (CEA cell adhesion molecule 5)
- KIF20A (kinesin family member 20A)
- LY75 (lymphocyte antigen 75)
- GALNT2 (polypeptide N-acetylgalactosaminyltransferase 2)
- PDE4B (phosphodiesterase 4B)
- LRRN3 (leucine rich repeat neuronal 3)
- SORD (sorbitol dehydrogenase)
- CPE (carboxypeptidase E)
- TIMP4 (TIMP metallopeptidase inhibitor 4)
- DAG1 (dystroglycan 1)
- IGF1 (insulin like growth factor 1)
- BMI1 (BMI1 proto-oncogene, polycomb ring finger)
- IGLV2-23 (immunoglobulin lambda variable 2-23)
- ERBB3 (erb-b2 receptor tyrosine kinase 3)
- CALD1 (caldesmon 1)
- HEG1 (heart development protein with EGF like domains 1)
- CCND2 (cyclin D2)
- CSGALNACT1 (chondroitin sulfate N-acetylgalactosaminyltransferase 1)
- TSEN2 (tRNA splicing endonuclease subunit 2)
- TFF1 (trefoil factor 1)
- B3GNT1
- CXADR (CXADR cell adhesion molecule)
- SAC3D1 (SAC3 domain containing 1)
- CAST (calpastatin)

Gene list: BRD-K69852452_7241-4207_A375_6.0_h_10.0_um
